LJP009 MCF7 24H-dabrafenib-0.12
Homo sapiens, Enrichr library LINCS L1000 Chem Pert

Set type: genes differentially expressed after treatment with a drug or compound
Resource: https://clue.io/

Up-regulated or higher (32):
ALDH3A1, COL15A1, COL3A1, CRK, CTSB, EIF2S3, EIF5A, EPAS1, F2RL1, FAM107A, FHL1, FOSL1, GSDME, IDO1, IL1R1, ITGA6, ITGB5, LOXL2, LRIG1, MAGEA3, MAGEA6, MAP4K4, MSMB, NGRN, SET,
SLC16A6, SLC7A11, SNAP25, SRSF6, STAT3, STEAP1, ZEB1

Down-regulated or lower (31):
CD24 GCH1 VCAM1 KCTD12 TMT1A BEX1 HPGD GATA3 JMJD6 KRT19 FBP1 HLA-DRA MMP9 H3-3B TACSTD2 PRR7 TMEM100 TMEM176B SERPINA1 RNF128 PDLIM1 PAN2 ABAT NRIP1 DLK1
NPY1R TSPAN13 CDH1 TIMP3 HEBP1 HLA-DPA1
